BRD-K49328571_dasatinib_MCF7_24_h_0.04_um
Homo sapiens, Harmonizome dataset LINCS L1000 CMAP Signatures of Differentially Expressed Genes for Small Molecules

Set type: small molecule perturbation
Association: gene-small molecule associations by differential expression of gene following small molecule perturbation
Measurement: gene expression by L1000 assay

Increased expression (62):
GALNT14, CD24, TNFRSF11B, IER3, MAGEA6, DNAJB2, APP, TPD52L1, AQP1, TATDN2, VTCN1, 1060P11.3, SERPING1, AKR1C3, SQSTM1, SCGB1D2, VSNL1, VLDLR, LGALS3BP, LPP, DDR1, CCN3, TUSC3, LOC100505650, ISG15,
ARHGEF3, STK26, NR3C1, MAGEA3, ELP1, COCH, SETBP1, SETD5, EFHD1, CYBA, KYNU, PRAME, TRPS1, WFDC2, SLC39A8, TNC, NCALD, DEFB1, ITGB5, TFPI2, MAGEA12, FBLN5, ZMYM2, DCN, SATB2,
CLU, CTAG2, VDAC1, STC1, TNFSF10, EIF5A, CRISP3, SMARCA2, AMDHD2, RHOB, TCF7L2, ROBO1

Decreased expression (54):
ADAM9, ADD3, ADGRG2, ANPEP, CA2, CCDC86, CCND2, CD36, CEP15, COL5A2, DDX3Y, DLK1, DNAJB6, DUOX2, EGR2, EIF5, F2R, FCER1A, FGL2, FNTA, FSTL1, GTF2A2, GTPBP8, HIGD1A, HOPX,
HOXB2, IER5, JCHAIN, KLF10, LIMA1, LPAR1, LRRC17, MFAP5, NNMT, NPTX2, PCSK6, PEG10, PHACTR2, PLAGL1, PLIN2, PRKAR2B, PSPH, PTGS1, PTPRN2, PTX3, RBP1, RGCC, SLC11A2, SLC7A11, SPARC,
TCEAL9, THBS2, TIMP3, TM9SF3
